Organism: Mus musculus
Source: Enrichr library RNAseq Automatic GEO Signatures Mouse
Set type: genes differentially expressed between conditions of a GEO RNA-seq study

Up-regulated or higher (250):
Dhrs3, Sptbn2, Prss27, Sh3kbp1, Fndc9, Tec, Ppfia3, Lgalsl, Bpifc, Hebp2, Elovl4, Klk8, Serpinb11, Moxd1, Aif1l, Aldh3b3, Dhcr7, Serpinb8, Ppl, Grhl1, St3gal5, Pnpla3, Dsc2, Ldlr, Lipg,
Lipm, Bin2, Lypd5, Gcnt2, Ly6g6c, Ppfibp2, Tmprss11b, Myl7, Kifc3, Tmem62, Tmem154, Efna3, Ecm1, Slc5a5, Vdr, AU018091, Slc18a1, D7Ertd443e, Dusp18, Slc5a9, Ctsl, Pcdh1, Clip4, Gas7, Erfe,
Krt78, G6B, Asprv1, Upk3bl, Htr1d, Acox2, Ehf, Mab21l4, Nebl, Pof1b, Plekhb1, Eps8l1, Klhdc7a, Spink5, Crabp2, Gdpd1, Myo5b, Cdsn, Ceacam1, Septin5, Mfap3l, Epcam, Sprr2d, Prag1, Klk7,
Itprid2, St3gal4, Atp2c2, Gltp, Rin3, Mst1r, Il34, Fgfbp1, Plin2, Dhcr24, Itpkb, Sowahb, Cldn23, Serpina3i, Mtus1, Map6, Cyp4f39, Lynx1, Tgfa, Psapl1, Fads3, Egr2, Adgrf4, Sh3d19, Nes,
Adgrf2, Fcho1, Muc15, Slc5a1, Tlr5, Xkrx, Gabrp, Gjb4, Rab11fip5, Slc45a3, Pfkfb4, Spns2, Sprr2e, Krt8, Fam234b, Kazn, GM45233, Sh3bgrl2, Shroom3, Lratd1, Psca, Sdr16c6, Clip1, Ppbp, Cadm4,
Fam167a, Atp6ap1, Mycn, Ptgr1, Sun2, Mxd1, Wnt7b, Krt6b, Ano9, Btc, Sned1, Dsg1a, Slco2a1, Slc6a14, Krt6a, Sorcs2, Mal2, Mal, Slc15a1, Prickle2, Inava, Anxa9, Gsta4, Mgat3, Cnfn,
Sprr1a, Arhgap40, Gsdma, Irgq, Vsig10l, G6pdx, Arhgef26, Ndrg2, Ivl, Slc37a1, Cobl, Ltf, Liph, Acp3, BC016579, Serpina3h, Olfm2, Plekhn1, Nfe2l3, Rab11fip1, F2rl1, Slc17a9, Eml3, AA986860, Fam234a,
Timp3, Endod1, Mpzl2, CAAA01093181.2, Atp6v1c2, Pck2, Arg1, Anxa11, Tgm1, Rnase1, Pacsin3, Homer2, Cers3, Msln, Shf, Plekha7, Lypd3, Adamtsl4, Ank, Pstpip2, Tnfaip2, Nipal4, Bspry, Dgat2, Serpinb2,
Sdc1, Klk6, Mall, Aldh1a3, Rab3d, Pfn2, Cd99l2, Ildr1, Duoxa1, Gprc5b, Cpm, Endou, Sik1, Serpina3e-ps, Sh3tc2, Krt80, Ank3, Sdr16c5, Zfp710, Clu, Ablim3, Pcsk6, Prom2, Defb14, Rnf222,
Adgrl2, Trim2, Hypk, Cst6, Upk1b, Vtcn1, Hopx, Aldh3b2, Ahr, Cemip, Scel, Lce1m, Rhof, Nupr1, Nbeal2, Nipal1, Nectin4, Ttpal, Fam177a2, Crebl2, Olr1, Fhip1a, Mapre2, Duox1, Cwh43

Down-regulated or lower (250):
Efnb3, Pmaip1, Schip1, Mrps30, Dnttip2, Slc39a14, Ptp4a3, Pus3, Cpt1b, Tef, Ddx50, Icam1, Chchd2l2, Inka2, Nop58, C1qbp, Bmi1, Atic, Serpine2, Myc, Flvcr1, Polk, Hdgfl3, Plod2, Klf11,
Rpp25, Klhl22, Nfkbia, Tchp, Zfp281, Mtpap, Bmp2, Per1, Sco1, Rpf1, Sltm, Trp53inp1, Rpp30, Six2, Ppie, Uap1l1, Luc7l, Zdhhc17, Agpat5, Mgme1, Dyrk3, Arf2, Sirt1, Taf1a, Fam185a,
Cep43, Aoc3, Dlx2, Rnmt, Thap6, Depdc7, Acot2, Mark1, Zfp120, Nifk, Slc16a1, Zxdb, Fjx1, Prmt2ip, Col11a2, Arvcf, Slc25a36, Mrps27, Nog, Mybl1, Pxn, Umps, Prkcg, Smn1, Prss35,
Wdr4, Dgkd, Siah1a, Mex3b, Mt2, Ptpdc1, Syt14, Dglucy, Trp53, Clk4, Gfer, Pcf11, Fam216a, A3galt2, Hs6st1, Tbc1d2, Lbh, Pvr, Zfas1, Cited2, Plagl1, Syt4, Nfyb, Rpl31-ps4, Eif3e,
Cebpz, Ppp1r9b, Brix1, Kcnj14, Gadd45g, Zfp629, Gadd45a, Tjap1, Mdm2, Fxr1, Kpna2-ps, Acer3, Ptgds, Cpt1c, Rassf1, Dmrta2, Ifrd1, Aebp2, Txnrd1, Dph2, Ezh2, Rnf169, Ccer2, Yars2, Ccdc166,
Maoa, Ptpn2, Nr1d2, Hmces, Ina, Txnip, Pnrc1, Zbtb10, Ccdc137, Tma16, Bdnf, Ddias, Zscan21, Gtse1, Ephx1, Rap2a, Relb, Afg1l, Zfp958, Tsr1, Anxa11, Ercc5, Trim7, Zmynd19, Ttll3,
Fosl1, Nr1d1, Syde2, Rbm38, Insyn1, Gtf2h1, Zdbf2, Rpl30-ps9, Arl8a, Btg2, H2bc6, Chd5, Atp8b3, Zfp984, Tprkb, Mak16, Rev1, Mcam, Gadd45b, Ces2g, Slc12a4, Chka, Mrps31, Psd, Mterf3,
TMEM28, Naf1, Wdr43, Nup35, Sox12, Rrp36, Zfp553, Mrpl1, Micu3, Tbc1d12, Vhl, Atf3, Celf4, Etv4, Eda2r, Il1r1, Amot, Nr4a1, Krr1, Gabpb1, Traf2, Ccng1, Otx1, Abcb1b, Terf2ip,
Aen, Rnd3, Gjd2, Hgh1, Nrg1, Afg2a, Sult4a1, Bmper, Tbpl1, Zfp346, Hdac11, Prpf3, Ccdc117, Bbc3, Zkscan14, Irak1bp1, Bbs4, Tdrp, Fam124a, Fhl1, Rbm43, Ppp1r10, Gnl3, Mrm1, Cdkn2aip,
Glrx3, Ptp4a1, Gm10406, Zfp35, Ppp1r15a, Wnt3, H4c9, Zfp316, Nmd3, Hnrnpll, Cyp27b1, Wnt10b, Dnajb4, Nufip1, Ajuba, Trim47, Zfp688, Bloc1s2, Ptbp2, Uhrf2, Srfbp1, Ddit3, Zfp622, Ddit4l, Mras

Set: Data Mining Paradigm Processes GSE100100 2
Study: GSE100100
